Organism: Homo sapiens
Source: Harmonizome dataset Tahoe Therapeutics Tahoe 100M Perturbation Atlas
Set type: drug perturbation
Association: gene-drug perturbation associations by differential expression of gene following drug perturbation
Measurement: gene expression by RNA-seq

Increased expression (67):
- GAPDH (glyceraldehyde-3-phosphate dehydrogenase)
- EGFR (epidermal growth factor receptor)
- MACF1 (microtubule actin crosslinking factor 1)
- SRRM2 (serine/arginine repetitive matrix 2)
- AKAP12 (A-kinase anchoring protein 12)
- MYH9 (myosin heavy chain 9)
- PKM (pyruvate kinase M1/2)
- ERRFI1 (ERBB receptor feedback inhibitor 1)
- LRRFIP1 (LRR binding FLII interacting protein 1)
- PLEC (plectin)
- EPS8 (EGFR pathway substrate 8, signaling adaptor)
- PABPC1 (poly(A) binding protein cytoplasmic 1)
- RPLP1 (ribosomal protein lateral stalk subunit P1)
- ARF1 (ARF GTPase 1)
- ABL2 (ABL proto-oncogene 2, non-receptor tyrosine kinase)
- SNX9 (sorting nexin 9)
- DNAH14 (dynein axonemal heavy chain 14)
- HSP90AA1 (heat shock protein 90 alpha family class A member 1)
- SMAD3 (SMAD family member 3)
- THSD4 (thrombospondin type 1 domain containing 4)
- HNRNPA2B1 (heterogeneous nuclear ribonucleoprotein A2/B1)
- SLTM (SAFB like transcription modulator)
- MYO1E (myosin IE)
- YWHAE (tyrosine 3-monooxygenase/tryptophan 5-monooxygenase activation protein epsilon)
- HSP90AB1 (heat shock protein 90 alpha family class B member 1)
- P4HB (prolyl 4-hydroxylase subunit beta)
- COL6A3 (collagen type VI alpha 3 chain)
- CD44 (CD44 molecule (IN blood group))
- B2M (beta-2-microglobulin)
- VEGFA (vascular endothelial growth factor A)
- TPT1 (tumor protein, translationally-controlled 1)
- ANO6 (anoctamin 6)
- RPS12 (ribosomal protein S12)
- PITPNC1 (phosphatidylinositol transfer protein cytoplasmic 1)
- THOC2 (THO complex subunit 2)
- KLF5 (KLF transcription factor 5)
- FTL (ferritin light chain)
- RPL12 (ribosomal protein L12)
- ARHGAP12 (Rho GTPase activating protein 12)
- RASAL2 (RAS protein activator like 2)
- EEF2 (eukaryotic translation elongation factor 2)
- JMJD1C (jumonji domain containing 1C)
- CLTC (clathrin heavy chain)
- LOC112694756 (uncharaterized LOC112694756)
- RABGEF1 (RAB guanine nucleotide exchange factor 1)
- RPS6 (ribosomal protein S6)
- ANKRD11 (ankyrin repeat domain 11)
- ASPH (aspartate beta-hydroxylase)
- SLC25A37 (solute carrier family 25 member 37)
- ENO1 (enolase 1)
- ACTG1 (actin gamma 1)
- ASH1L (ASH1 like histone lysine methyltransferase)
- YWHAZ (tyrosine 3-monooxygenase/tryptophan 5-monooxygenase activation protein zeta)
- INTS6 (integrator complex subunit 6)
- BIRC6 (baculoviral IAP repeat containing 6)
- PFKFB4 (6-phosphofructo-2-kinase/fructose-2,6-biphosphatase 4)
- PHLDA1 (pleckstrin homology like domain family A member 1)
- NFAT5 (nuclear factor of activated T cells 5)
- PTMA (prothymosin alpha)
- GOLGA4 (golgin A4)
- WDFY3 (WD repeat and FYVE domain containing 3)
- TJP1 (tight junction protein 1)
- IRS2 (insulin receptor substrate 2)
- SMURF2 (SMAD specific E3 ubiquitin protein ligase 2)
- NDRG1 (N-myc downstream regulated 1)
- DCBLD2 (discoidin, CUB and LCCL domain containing 2)
- ZNF292 (zinc finger protein 292)

Decreased expression (50):
- FN1 (fibronectin 1)
- ZBTB20 (zinc finger and BTB domain containing 20)
- EFNA5 (ephrin A5)
- ESYT2 (extended synaptotagmin 2)
- KMT2C (lysine methyltransferase 2C)
- VMP1 (vacuole membrane protein 1)
- TRIO (trio Rho guanine nucleotide exchange factor)
- IMMP2L (inner mitochondrial membrane peptidase subunit 2)
- HSP90B1 (heat shock protein 90 beta family member 1)
- IGFBP3 (insulin like growth factor binding protein 3)
- MMAB (metabolism of cobalamin associated B)
- MYOF (myoferlin)
- NALF1 (NALCN channel auxiliary factor 1)
- PDE10A (phosphodiesterase 10A)
- AGAP1 (ArfGAP with GTPase domain, ankyrin repeat and PH domain 1)
- FLNB (filamin B)
- SAMD4A (sterile alpha motif domain containing 4A)
- PDE4D (phosphodiesterase 4D)
- VIM (vimentin)
- FNDC3B (fibronectin type III domain containing 3B)
- LIMCH1 (LIM and calponin homology domains 1)
- PSD3 (pleckstrin and Sec7 domain containing 3)
- FMNL2 (formin like 2)
- MAML3 (mastermind like transcriptional coactivator 3)
- MYO9A (myosin IXA)
- GBE1 (1,4-alpha-glucan branching enzyme 1)
- MED13L (mediator complex subunit 13L)
- DPP10 (dipeptidyl peptidase like 10)
- KCNQ5 (potassium voltage-gated channel subfamily Q member 5)
- TTC3 (tetratricopeptide repeat domain 3)
- PDE3A (phosphodiesterase 3A)
- CDH13 (cadherin 13)
- INHBA (inhibin subunit beta A)
- NF1 (neurofibromin 1)
- RBM39 (RNA binding motif protein 39)
- WSB1 (WD repeat and SOCS box containing 1)
- IGF2BP2 (insulin like growth factor 2 mRNA binding protein 2)
- SEC31A (SEC31 homolog A, COPII component)
- LIMS1 (LIM zinc finger domain containing 1)
- ANKHD1 (ankyrin repeat and KH domain containing 1)
- ERO1A (endoplasmic reticulum oxidoreductase 1 alpha)
- ANKRD17 (ankyrin repeat domain 17)
- CD55 (CD55 molecule (Cromer blood group))
- HNRNPC (heterogeneous nuclear ribonucleoprotein C)
- ITGA2 (integrin subunit alpha 2)
- SIPA1L3 (signal induced proliferation associated 1 like 3)
- DST (dystonin)
- TMSB10 (thymosin beta 10)
- LCOR (ligand dependent nuclear receptor corepressor)
- GNAS (GNAS complex locus)

Set: TAK-733_NCI-H596
TAK-733 perturbation in NCI-H596 cell line (Tahoe Therapeutics)
